digitoxigenin-3275
Homo sapiens, Harmonizome dataset CMAP Signatures of Differentially Expressed Genes for Small Molecules

Set type: small molecule perturbation
Association: gene-small molecule associations by differential expression of gene following small molecule perturbation
Measurement: gene expression by microarray

Increased expression (99):
KLF10, RHOBTB3, CYP1B1, ZNF654, MAFG, TXNIP, EDRF1, STK3, KLF6, EDN1, ID2, ID3, LDLR, COL1A1, SOX4, SIK1, ZBTB43, ZFX, PPP4R3A, TCF25, LINS1, AVPI1, IGFBP3, PTPN21, PCDH9,
ID1, RND3, ATF3, NACA, GPRC5A, EED, ZFAND6, JUN, NR4A2, KLHL20, ZMYM2, N4BP2L2, CLDN1, CYP1A1, ID4, HCFC2, GRB7, PPP1R15A, EGR1, RGS16, NSD3, DUSP1, CCN2, ADM, CTTN,
IER2, CLK4, IP6K2, NEAT1, ZFP36, CLK1, HNRNPD, NFAT5, SLC6A6, EPHA2, CITED2, RASSF1, AMOTL2, IRS2, SIAH1, S100A9, PCIF1, FASTKD2, RBFOX1, BTG1, HES1, MAFF, SERTAD3, INSIG1, AKAP8L,
SSBP1, PARD6B, JUNB, CCN1, AMD1, DUSP4, SLC38A2, MCL1, TGFB2, ACP3, TENT5A, CTNS, EFNB2, NUMA1, EFNA1, BHLHE40, HOXC13, SLC19A2, H4C3, CCDC186, RERE, FLRT3, THAP3, TCF12

Decreased expression (100):
- RPP40 (ribonuclease P/MRP subunit p40)
- PEX12 (peroxisomal biogenesis factor 12)
- ZSCAN9 (zinc finger and SCAN domain containing 9)
- VPS54 (VPS54 subunit of GARP complex)
- OXSM (3-oxoacyl-ACP synthase, mitochondrial)
- ZNF165 (zinc finger protein 165)
- ZBED8 (zinc finger BED-type containing 8)
- PAGR1 (PAXIP1 associated glutamate rich protein 1)
- EGR3 (early growth response 3)
- KCTD20 (potassium channel tetramerization domain containing 20)
- ZNF239 (zinc finger protein 239)
- RDH14 (retinol dehydrogenase 14)
- FYCO1 (FYVE and coiled-coil domain autophagy adaptor 1)
- STARD13 (StAR related lipid transfer domain containing 13)
- CBR3 (carbonyl reductase 3)
- SRGAP2 (SLIT-ROBO Rho GTPase activating protein 2)
- MRPS31 (mitochondrial ribosomal protein S31)
- NAP1L2 (nucleosome assembly protein 1 like 2)
- PEX1 (peroxisomal biogenesis factor 1)
- ZNF302 (zinc finger protein 302)
- FADD (Fas associated via death domain)
- OSGEPL1 (O-sialoglycoprotein endopeptidase like 1)
- TBC1D31 (TBC1 domain family member 31)
- VIPAS39 (VPS33B interacting protein, apical-basolateral polarity regulator, spe-39 homolog)
- EEF2KMT (eukaryotic elongation factor 2 lysine methyltransferase)
- RRS1 (regulator of ribosome synthesis 1)
- GPR19 (G protein-coupled receptor 19)
- FAN1 (FANCD2 and FANCI associated nuclease 1)
- NOL8 (nucleolar protein 8)
- ZNF573 (zinc finger protein 573)
- FKBPL (FKBP prolyl isomerase like)
- PRR15L (proline rich 15 like)
- IRF9 (interferon regulatory factor 9)
- SLC25A28 (solute carrier family 25 member 28)
- TBCCD1 (TBCC domain containing 1)
- KRCC1 (lysine rich coiled-coil 1)
- XBP1 (X-box binding protein 1)
- FAM86B1 (family with sequence similarity 86 member B1 (gene/pseudogene))
- NELFE (negative elongation factor complex member E)
- CDKN2C (cyclin dependent kinase inhibitor 2C)
- SLC37A4 (solute carrier family 37 member 4)
- ARMCX1 (armadillo repeat containing X-linked 1)
- EHHADH (enoyl-CoA hydratase and 3-hydroxyacyl CoA dehydrogenase)
- PRKX (protein kinase cAMP-dependent X-linked catalytic subunit)
- ORC3 (origin recognition complex subunit 3)
- ASB13 (ankyrin repeat and SOCS box containing 13)
- RHOBTB1 (Rho related BTB domain containing 1)
- CCNO (cyclin O)
- ZNF623 (zinc finger protein 623)
- ZSCAN16 (zinc finger and SCAN domain containing 16)
- IRAK4 (interleukin 1 receptor associated kinase 4)
- TFB1M (transcription factor B1, mitochondrial)
- ANKZF1 (ankyrin repeat and zinc finger peptidyl tRNA hydrolase 1)
- SLC46A3 (solute carrier family 46 member 3)
- ANKRD46 (ankyrin repeat domain 46)
- RIBC2 (RIB43A domain with coiled-coils 2)
- TRIM27 (tripartite motif containing 27)
- THNSL1 (threonine synthase like 1)
- MEIS1 (Meis homeobox 1)
- TRMT1L (tRNA methyltransferase 1L)
- MLYCD (malonyl-CoA decarboxylase)
- BBX (BBX high mobility group box domain containing)
- DSE (dermatan sulfate epimerase)
- ZC3H4 (zinc finger CCCH-type containing 4)
- SLC30A1 (solute carrier family 30 member 1)
- FANCF (FA complementation group F)
- IL4R (interleukin 4 receptor)
- RSAD1 (radical S-adenosyl methionine domain containing 1)
- TDRD7 (tudor domain containing 7)
- WDR3 (WD repeat domain 3)
- USP18 (ubiquitin specific peptidase 18)
- GEMIN6 (gem nuclear organelle associated protein 6)
- PALB2 (partner and localizer of BRCA2)
- HSPBAP1 (HSPB1 associated protein 1)
- MNS1 (meiosis specific nuclear structural 1)
- ZFTA (zinc finger translocation associated)
- PRR3 (proline rich 3)
- HOXC6 (homeobox C6)
- HPS6 (HPS6 biogenesis of lysosomal organelles complex 2 subunit 3)
- XPA (XPA, DNA damage recognition and repair factor)
- STARD7 (StAR related lipid transfer domain containing 7)
- ZNF839 (zinc finger protein 839)
- CSK (C-terminal Src kinase)
- ZNF23 (zinc finger protein 23)
- POP1 (POP1 ribonuclease P/MRP subunit)
- ZNF189 (zinc finger protein 189)
- UBL4A (ubiquitin like 4A)
- NDST2 (N-deacetylase and N-sulfotransferase 2)
- ADAT1 (adenosine deaminase tRNA specific 1)
- ZNF248 (zinc finger protein 248)
- TTC23 (tetratricopeptide repeat domain 23)
- ZNF184 (zinc finger protein 184)
- WDR5B (WD repeat domain 5B)
- LOC100287590
- PPP1R3D (protein phosphatase 1 regulatory subunit 3D)
- LOC730101 (uncharacterized LOC730101)
- ASPSCR1 (ASPSCR1 tether for SLC2A4, UBX domain containing)
- KIZ (kizuna centrosomal protein)
- TSEN2 (tRNA splicing endonuclease subunit 2)
- MKKS (MKKS centrosomal shuttling protein)
